Gene set: CPC007 MCF7 24H-carbazol-9-yl-p-tolyl-methanone-10.0
Species: Homo sapiens
Database: Enrichr library LINCS L1000 Chem Pert
Set type: genes differentially expressed after treatment with a drug or compound
Resource: https://clue.io/

Up-regulated or higher (59):
- NR3C2 (nuclear receptor subfamily 3 group C member 2)
- SLC26A1 (solute carrier family 26 member 1)
- APBA1 (amyloid beta precursor protein binding family A member 1)
- FAM153A (family with sequence similarity 153 member A)
- SH3BP5 (SH3 domain binding protein 5)
- ZNF443 (zinc finger protein 443)
- GPRASP3 (G protein-coupled receptor associated sorting protein family member 3)
- RREB1 (ras responsive element binding protein 1)
- ALDH4A1 (aldehyde dehydrogenase 4 family member A1)
- INPP5D (inositol polyphosphate-5-phosphatase D)
- DNAL4 (dynein axonemal light chain 4)
- RAD50 (RAD50 double strand break repair protein)
- PPWD1 (peptidylprolyl isomerase domain and WD repeat containing 1)
- PNP (purine nucleoside phosphorylase)
- HTR5A (5-hydroxytryptamine receptor 5A)
- TPI1 (triosephosphate isomerase 1)
- CDK17 (cyclin dependent kinase 17)
- IFNW1 (interferon omega 1)
- INVS (inversin)
- TGFB2 (transforming growth factor beta 2)
- AAK1 (AP2 associated kinase 1)
- PLXNA1 (plexin A1)
- APOE (apolipoprotein E)
- PLEKHM1 (pleckstrin homology and RUN domain containing M1)
- TAF1A (TATA-box binding protein associated factor, RNA polymerase I subunit A)
- LAMB4 (laminin subunit beta 4)
- AGER (advanced glycosylation end-product specific receptor)
- BTD (biotinidase)
- C1orf35 (chromosome 1 open reading frame 35)
- ERLIN1 (ER lipid raft associated 1)
- PRPF18 (pre-mRNA processing factor 18)
- CLDN7 (claudin 7)
- OPRM1 (opioid receptor mu 1)
- ATP2A3 (ATPase sarcoplasmic/endoplasmic reticulum Ca2+ transporting 3)
- ID4 (inhibitor of DNA binding 4)
- GOLGB1 (golgin B1)
- KAT8 (lysine acetyltransferase 8)
- CASP1 (caspase 1)
- UBOX5 (U-box domain containing 5)
- DPT (dermatopontin)
- CUL9 (cullin 9)
- ATP6V0E1 (ATPase H+ transporting V0 subunit e1)
- MTCL2 (microtubule crosslinking factor 2)
- FAM149B1 (family with sequence similarity 149 member B1)
- BIRC3 (baculoviral IAP repeat containing 3)
- EPOR (erythropoietin receptor)
- NQO2 (N-ribosyldihydronicotinamide:quinone dehydrogenase 2)
- LMO4 (LIM domain only 4)
- DR1 (down-regulator of transcription 1)
- ALX3 (ALX homeobox 3)
- KIRREL1 (kirre like nephrin family adhesion molecule 1)
- EI24 (EI24 autophagy associated transmembrane protein)
- PTK2B (protein tyrosine kinase 2 beta)
- NR3C1 (nuclear receptor subfamily 3 group C member 1)
- COL2A1 (collagen type II alpha 1 chain)
- AKAP13 (A-kinase anchoring protein 13)
- ANKRA2 (ankyrin repeat family A member 2)
- TMT1A (thiol methyltransferase 1A)
- BMP10 (bone morphogenetic protein 10)

Down-regulated or lower (91):
STUB1 RAB27A AAK1 LSR AP3S2 CDKN1A NR2E1 CCDC92 PGGHG LRRC41 GAR1 DNAJC6 NFIB CLDN11 SPICE1 TPD52L2 IRF5 DCAKD MEF2C BABAM2 ANXA3 CDC14A CALML3 EXOC2 ETF1
TOPBP1 TMEM267 DHX9 FLNA CLEC5A SYPL1 DPM3 CES3 CHTOP NR2C2 CTRL BAIAP2 DOP1A ACTB STAT5B CRK DUSP3 IFFO1 PIP4K2B CD3G CD8B RBM15B GREM1 RASA1 MYL9
DNAH3 CCDC15 CLEC16A KRT84 BCAR3 PTGDR MNAT1 DNTTIP2 ACOX3 KHDC4 CDK5R1 TM9SF3 NPHP4 E2F4 RAB31 FOLH1 NRIP3 CNOT4 ATG5 ARRB2 TIMELESS KIF14 LBR ALDH3B1 RETREG2
ZC2HC1C FLT1 ABI2 CCDC93 FASTKD2 CHEK2 MTCL1 SATB1 BCL6 LAGE3 GRN AMD1 ATP7A DECR1 ATP2A3 TACC2
